Gene list: CPC007 VCAP 24H-t5247673-10.0
Species: Homo sapiens
Database: Enrichr library LINCS L1000 Chem Pert
Set type: genes differentially expressed after treatment with a drug or compound
Resource: https://clue.io/

Up-regulated or higher (23):
ABCC3, ADH5, ALOX5AP, AMZ2, APLNR, BNC2, CASP10, CBLL1, CDHR1, CNOT4, ERLIN1, GJB3, LSM14A, LYRM1, MNAT1, NQO2, PLXNA1, POLD4, PTK2B, RBM15B, SYNGR3, TMEM258, TRPM3

Down-regulated or lower (7):
MYO1F, CFLAR, ADRA1A, NRXN2, URI1, ARHGAP19, IL16
